Organism: Homo sapiens
Source: Harmonizome dataset Carcinogenome Chemical Perturbation Carcinogenicity Signatures
Set type: small molecule perturbation
Association: gene-small molecule perturbation associations by differential expression of gene following small molecule perturbation
Measurement: gene expression by L1000 assay

Increased expression (20):
- CHN1 (chimerin 1)
- CHMP6 (charged multivesicular body protein 6)
- HERC6 (HECT and RLD domain containing E3 ubiquitin protein ligase family member 6)
- MYLK (myosin light chain kinase)
- MICALL1 (MICAL like 1)
- SSBP2 (single stranded DNA binding protein 2)
- EDN1 (endothelin 1)
- APBB2 (amyloid beta precursor protein binding family B member 2)
- SOCS2 (suppressor of cytokine signaling 2)
- TXNL4B (thioredoxin like 4B)
- MAP7 (microtubule associated protein 7)
- ANO1 (anoctamin 1)
- RRS1 (regulator of ribosome synthesis 1)
- DNMT3A (DNA methyltransferase 3 alpha)
- KLHL9 (kelch like family member 9)
- HS2ST1 (heparan sulfate 2-O-sulfotransferase 1)
- CYCS (cytochrome c, somatic)
- ARID4B (AT-rich interaction domain 4B)
- STXBP2 (syntaxin binding protein 2)
- ECD (ecdysoneless cell cycle regulator)

Decreased expression (20):
- DHRS7 (dehydrogenase/reductase 7)
- LDHD (lactate dehydrogenase D)
- TM9SF3 (transmembrane 9 superfamily member 3)
- ARID5B (AT-rich interaction domain 5B)
- CCNB2 (cyclin B2)
- TLCD3A (TLC domain containing 3A)
- HSPA8 (heat shock protein family A (Hsp70) member 8)
- GDF15 (growth differentiation factor 15)
- FBXL12 (F-box and leucine rich repeat protein 12)
- OXA1L (OXA1L mitochondrial inner membrane insertase)
- PGM1 (phosphoglucomutase 1)
- ATF5 (activating transcription factor 5)
- NRIP1 (nuclear receptor interacting protein 1)
- CASP7 (caspase 7)
- DDX3Y (DEAD-box helicase 3 Y-linked)
- NGRN (neugrin, neurite outgrowth associated)
- IGF2BP2 (insulin like growth factor 2 mRNA binding protein 2)
- LRPAP1 (LDL receptor related protein associated protein 1)
- ACAN (aggrecan)
- MPV17L-BMERB1 (MPV17L-BMERB1 readthrough)

Set: CRCGN008_HEPG2_24H:E23
diethylstilbestrol 2.49 um perturbation at 24 h in HEPG2 (Carcinogenome)
